Set: Meropenem-1500 mg/kg in CMC-Rat-Spleen-3d
Species: Rattus norvegicus
Database: Enrichr library DrugMatrix
Set type: genes differentially expressed in rat or human cells and tissues after a compound
Resource: https://ntp.niehs.nih.gov/drugmatrix/

Up-regulated or higher (278):
Acaa2, Acp5, Acta2, Adgre5, Akt1, Alas2, Aldh3a2, Ankrd13c, Anp32e, Arf4, Arl8b, Atp2b1, Atp5f1c, Atp5mc2, Bcap31, Bcas2, Bpgm, Bst1, C17h6orf62-ps1, C19h1orf198, C1qa, C1qb, C1qbp, Ca2, Calm2,
Cblb, Ccdc47, Ccl6, Ccni, Ccnt2, Cd36, Cd53, Cd63, Cdc42, Cdh1, Cdk11bl1, Cdkn2c, Cdv3l1, Cfl1, Chd4, Cic, Clps, Clta, Cltc, Cnpy3, Col4a1, Copa, Coro7, Cox5a, Cp,
Cpa1, Cpeb4, Cr1l, Csrp1, Cstb, Ctla2a, Ctss, Dazap1, Ddx42, Ddx6, Dek, Dennd5a, Dnajc9, Dock8, Dsp, Dstn, Dyrk2, Ece1, Eef1g, Emb, Ets1, Ewsr1, Faap24, Fabp4, Fads1,
Fcmr, Fgl2, Fhl1, Fkbp5, Fnbp4, Gabarap, Gdi2, Glod5, Gpnmb, Gspt1, Gsta2, Gypc, H2az2, Hck, Hectd1, Hip1r, Hipk1, Hmga2, Hmgb1, Hmgb2, Hmox1, Hnrnpa1, Hnrnpf, Hnrnpk, Hnrnpm,
Hp1bp3, Hrg, Hsbp1, Hspa5, Hspe1, Ibsp, Id2, Ifngr1, Il18, Il2rg, Inhbe, Inpp5d, Irf2bpl, Jmjd1c, Kel, Lcp1, Ldhal1, Lgals3, LOC100910973, LOC366772, LOC498277, LOC641523, Lsm14a, Ltbp4, Lyz2,
Maf, Marcks, Mau2, Mgat3, Mgp, Mki67, Mkrn1, Mmp2, Mrfap1, Msl2, Mtmr10, Mxd4, Mycbp2, Myh9, Myo9b, Ndel1, Nedd4, Nedd4l, Nek9, Cbfb, Ninj1, Nisch, Nit1, Notch2, Npm1,
Npy, Nrep, Os9, Oxa1l, Pabir1, Pacc1, Pan3, Pcbp1, Pdia3, Pecr, Pgam1, Pgk1, Phf2, Pias1, Pkib, Pklr, Plcg2, Pnpla2, Pnrc1, Pon2, Popdc2, Ppp2r1b, Prdx2, Psma6, Psmd2,
Psme1, Ptcd3, Ptpn11, Ptprc, Qki, Rab11b, Rab8b, Rack1, Ran, Rapgef5, Rbbp6, Rbm3, Rbm39, Rere, Resf1, Rhoa, Rnf10, Rnf130, Rpl10, Rpl10a, Rpl29, Rpl32, Rps5, Rps6, Rps7-ps20,
Rps8, Rpsa, Rrbp1, Rsad2, RT1-Da, Runx1, Scn4a, Sdcbp, Sec11a, Selenof, Selenop, Serpinb9, Sh3bgrl3, Slc25a3, Slc40a1, Slpi, Sltm, Slu7, Snrpb, Snrpel1, Snx2, Snx3, Snx5, Son, Sparc,
Sptbn1, Srgn, Srrm2, Srsf11, Srsf5, Stk10, Stmp1, Strn4, Swi5, Sypl1, Tacr1, Tagln, Tagln2, Tcf4, Tcf7, Tfrc, Tln1, Tmcc2, Tmed2, Tmed9, Tnrc6a, Tns1, Top1, Tpm4, Trak2,
Tram1, Trim5, Tsc22d1, Tspan3, Ttyh3, Uba2, Ucp2, Uhrf2, Uqcrh, Urod, Usp14, Vamp5, Vcam1, Vdac3, Vmp1, Vps51, Wbp2, Wdr1, Xpo7, Ybx1, Ybx3, Ypel4, Zc3h15-ps3, Zcchc7, Zfp36l1,
Zfp36l2, Zfx, Zmynd8

Down-regulated or lower (322):
Uqcc2, Psmb10, S100a4, Clpp, Anapc11, Sirt7, Mif, Ap2m1, Tor1aip1, Cib1, Psmb3, Entpd2, Nudt16l1, Samd9, Acly, Tnip1, Tmem147, Commd4, Comtd1, Dennd4b, Cox19, Cog2, Nsun2, Nap1l4, Khk,
Apoe, Tmem50a, Cdipt, Chst12, Prodh2, Cope, Rps10, Copz1, Fcna, Zdhhc16, Atp6v0b, Triobp, Tmem51, Naxe, Ptprj, Tppp3, Itm2c, Dpp7, Pmvk, Pfdn5, Cox7a2l, Tarbp2, Tpm2, Htra1, Nkg7,
Prcc, Hspa8, Tnpo3, Cln6, Tmem223, Cnot8, Msrb1, Zfp524, Ube2z, Rnf114, Baz1b, Thap3, Maml3, Pom121, Mrpl9, Sae1, Mcpt1, Cisd1, Tcp1, Tprg1l, Fkbp11, Dusp11, Ada, Clic2, Lgals3bp,
Sert1, Cggbp1, Tcof1, Samm50, Entrep3, Dhrs1, Cops9, Bcr, Rassf4, Rps15, Rrp1, Urm1, Osgep, Anp32a, Cox14, Cd3d, Bola1, Gstp1, Zmat2, Eif2s1, Flna, Shank3, Paqr6, Irf7, Ccdc12,
ARD1, Unc93b1, Rhog, Acp2, Traf3ip3, Ptpn6, Ostf1, Dync1li2, Tmem14c, Atp5f1d, Utp3, Txnip, Cabin1, Sp110, Mtarc2, Ehd2, Unc119, Psmc2, Trappc6a, Bloc1s2, Sft2d1, Chd3, Tubb4b, Apobec1, Tmem222,
Cnp, Sdhb, Pcolce, Ly86, Ncln, Clk4, Fcgr3a, Gadd45gip1, Eef1b2, Amigo3, Tbca, Lyar, Akr1a1, Selenow, Tmpo, Ppp1r18, Rpl23, Sumo3, Etf1, Vps29, Phb2, Rbm17, Zeb1, Sar1b, Serf2,
Mvk, Smad5, Ppie, Ptp4a3, Tbc1d2b, Cbx6, Ctdsp1, Nsa2, Nme2, Psmd13, Dnase1l3, Zc3h10, Yrdc, Rps20, Fnbp1, Snrnp27, Adprs, Lat, Ppp1ca, Cyb561a3, Nr1h3, Mrps24, Nlgn2, Cd5, Sptlc1,
Mrps33, Fgf9, Nedd8, Rpl6, Rcor1, Pfdn1, Dus1l, Kmt2b, Ppa1, Tob2, Rabl6, Zfp414, Fdx2, Atp5mc3, Pik3cd, Gda, Use1, Ccdc22, Anapc15, Arap1, Npc2, Ttc13, Ndufs7, Ldha, Sars1,
Adnp, Git2, Trex1, Tmem134, Ntmt1, Prg2, Cdk5, Il1b, Klc2, Prph, Cc2d1b, Limd2, Adam15, Erp29, Mrpl16, Mbd3, Cuta, Septin1, Mrpl28, Ripk3, Cisd3, Prf1, Fam98a, Eva1b, Cavin3,
Guk1, Fbxw5, Eif3g, Lime1, Cd74, Cops4, Kcna2, Sf3b2, Zfp219, Tle5, Polr1h, Fkbp1a, Atg101, Capg, Dnpep, Lman2l, Dnajc15, Rpl21, Fcnb, Bacc1, Ubqln4, Sfpq, Gstt3, Rexo2, Myh11,
Pgls, Ndufb8, Bap1, Tst, Phlda3, Hcfc1r1, Pigu, Coro1b, Tyrobp, Emc10, Psmb7, Lrpap1, Dctpp1, Cxcl12, Bri3, Psmc4, Jak3, RT1-DMb, Rela, Hbs1l, Ythdf1, Lrp1, Manbal, Dmac1, Mvd,
Lsp1, Anapc2, Lamtor1, Cotl1, S100a9, Mrps16, Serbp1, Sdf2l1, Pola2, Tmem256, Icam2, Lgals1, Puf60, Usp3, Ypel3, Atg16l1, Gnb1, Lamtor4, Mgmt, Map2k5, Sertad1, Churc1, RGD1563521, Cybc1, Exosc4,
Bsg, Fth1, Rpl12, Timm13, Atp13a1, Arrdc1, Pop7, Rassf5, Pgap2, Actl6a, Isyna1, Rarres2, Pkig, Fxyd2, Stat2, Ubl4a, Psmd3, Rnpep, Hddc2, Pitpnm1, Polr2i, Pbx2
